CPC006 PL21 6H-hki-272-10.0
Homo sapiens, Enrichr library LINCS L1000 Chem Pert

Set type: genes differentially expressed after treatment with a drug or compound
Resource: https://clue.io/

Up-regulated or higher (73):
- AAK1 (AP2 associated kinase 1)
- ABCB6 (ATP binding cassette subfamily B member 6 (LAN blood group))
- ABCD3 (ATP binding cassette subfamily D member 3)
- ABL1 (ABL proto-oncogene 1, non-receptor tyrosine kinase)
- ADAM10 (ADAM metallopeptidase domain 10)
- ADCK2 (aarF domain containing kinase 2)
- ADH5 (alcohol dehydrogenase 5 (class III), chi polypeptide)
- AK2 (adenylate kinase 2)
- AMOT (angiomotin)
- ANXA11 (annexin A11)
- APOBEC3G (apolipoprotein B mRNA editing enzyme catalytic subunit 3G)
- ARHGAP28 (Rho GTPase activating protein 28)
- ASRGL1 (asparaginase and isoaspartyl peptidase 1)
- ATP11A (ATPase phospholipid transporting 11A)
- ATP6V0C (ATPase H+ transporting V0 subunit c)
- BAD (BCL2 associated agonist of cell death)
- BAIAP3 (BAI1 associated protein 3)
- BTBD2 (BTB domain containing 2)
- C2CD2L (C2CD2 like)
- C2CD5 (C2 calcium dependent domain containing 5)
- CA12 (carbonic anhydrase 12)
- CACNG5 (calcium voltage-gated channel auxiliary subunit gamma 5)
- CAT (catalase)
- CBLL1 (Cbl proto-oncogene like 1)
- CCL17 (C-C motif chemokine ligand 17)
- CCL25 (C-C motif chemokine ligand 25)
- CD40 (CD40 molecule)
- CDH3 (cadherin 3)
- CDHR1 (cadherin related family member 1)
- CLPX (caseinolytic mitochondrial matrix peptidase chaperone subunit X)
- CYP2J2 (cytochrome P450 family 2 subfamily J member 2)
- DAXX (death domain associated protein)
- DDX52 (DExD-box helicase 52)
- DECR2 (2,4-dienoyl-CoA reductase 2)
- DHRS12 (dehydrogenase/reductase 12)
- DNTTIP2 (deoxynucleotidyltransferase terminal interacting protein 2)
- DOCK6 (dedicator of cytokinesis 6)
- DPT (dermatopontin)
- DSG2 (desmoglein 2)
- EIF4B (eukaryotic translation initiation factor 4B)
- EIF5B (eukaryotic translation initiation factor 5B)
- ELP3 (elongator acetyltransferase complex subunit 3)
- ERLIN1 (ER lipid raft associated 1)
- ETV2 (ETS variant transcription factor 2)
- FGFR1 (fibroblast growth factor receptor 1)
- FTSJ1 (FtsJ RNA 2'-O-methyltransferase 1)
- GMNN (geminin DNA replication inhibitor)
- GNL3L (G protein nucleolar 3 like)
- GORASP2 (golgi reassembly stacking protein 2)
- GPR65 (G protein-coupled receptor 65)
- GPRASP3 (G protein-coupled receptor associated sorting protein family member 3)
- GRID2 (glutamate ionotropic receptor delta type subunit 2)
- HEATR1 (HEAT repeat containing 1)
- IDUA (alpha-L-iduronidase)
- IGHM (immunoglobulin heavy constant mu)
- JUN (Jun proto-oncogene, AP-1 transcription factor subunit)
- LDLRAP1 (low density lipoprotein receptor adaptor protein 1)
- LMF2 (lipase maturation factor 2)
- LOC644450
- NAXD (NAD(P)HX dehydratase)
- NOTCH1 (notch receptor 1)
- NTRK2 (neurotrophic receptor tyrosine kinase 2)
- PDHX (pyruvate dehydrogenase complex component X)
- PPIG (peptidylprolyl isomerase G)
- PUM2 (pumilio RNA binding family member 2)
- RBM6 (RNA binding motif protein 6)
- SHB (SH2 domain containing adaptor protein B)
- SLC27A3 (solute carrier family 27 member 3)
- SNCA (synuclein alpha)
- SOX4 (SRY-box transcription factor 4)
- STX1A (syntaxin 1A)
- TRIM13 (tripartite motif containing 13)
- WSB1 (WD repeat and SOCS box containing 1)

Down-regulated or lower (60):
ADAMTS7 EID1 APOBR NMT1 OLFML2B FHL1 DCP1A CPA2 DCAF8 TCEA2 ABCA5 TBPL1 CYP1A1 DCPS GAD1 DPP6 CACNB2 DBI CCL11 GABRE EXTL3 IL12A EXO5 CCL5 GCAT
NPAT PPID GUF1 CNOT7 ENDOU DKC1 HOXA10 ACKR1 CUL4B CCDC40 HGF CRBN COL5A3 JMJD7 LPGAT1 CDK7 PRKACA CA5B VEGFA HTR5A COBLL1 DUSP6 CCDC33 NCK2 PRAF2
XBP1 CAPG GART NRIP3 SMNDC1 SH3BP5 AKAP13 MTNAP1 PPIL2 HMGCR
